Torkinib_COLO 205
Homo sapiens, Harmonizome dataset Tahoe Therapeutics Tahoe 100M Perturbation Atlas

Torkinib perturbation in COLO 205 cell line (Tahoe Therapeutics)

Set type: drug perturbation
Association: gene-drug perturbation associations by differential expression of gene following drug perturbation
Measurement: gene expression by RNA-seq

Increased expression (100):
LMO7, LCN2, EXT1, SMAD3, GCLC, B2M, AKAP13, FTH1, HSP90AA1, FTL, KYNU, GULP1, HKDC1, CYP3A5, POTEF, LAMA4, ASPH, ERN1, MGAT5, SIK3, SPTBN1, SIPA1L2, DCBLD2, RFFL, SQSTM1,
CXCL8, BAIAP2L1, DST, FNIP2, AREG, CEMIP, PPP1R15A, RAB7A, ATP1B1, MAP4K4, ZSWIM6, RPLP0, HSPD1, ATF4, PDZD8, RPL35A, ITGA2, EFNB2, MYO1E, RFX2, TJP1, HIVEP2, KLF5, RPS12, MYO5B,
DNAJC3, KRT18, MCU, CTNNA1, HSP90AB1, NPM1, SLC2A1, TPI1, PLIN2, ACTG1, DIP2B, TMEM65, SEMA4A, RPL37A, CYSTM1, LURAP1L, RPL7L1, SFTPA2, DIAPH1, GK, MYOF, IFITM3, RPL31, USP9X, TM4SF19,
PITPNC1, FNDC3B, S100P, RACK1, CTSB, EIF4G1, LAMB3, MT2A, ZHX2, ALCAM, RPL11, FOSB, SET, NQO1, HSPA8, ARIH1, DUSP10, ANXA1, NFAT5, TRIM2, NEDD4L, SLC38A2, SLK, RPL7, ERBIN

Decreased expression (100):
UBC ZMYND8 HSP90B1 BTBD9 TXNIP NCKAP5 UBR2 VCL PAN3 EPSTI1 EGR1 SNTB1 HSPA5 ELF3 N4BP2L2 RNF43 CHST11 AHNAK JUN P4HB ACTN4 STK24 H1-0 STAT1 PDIA3
ARHGAP26 PRKCA TMEM62 RNF213 P4HA1 PKM PLSCR1 NDRG1 MX1 ZMYM2 CD46 CCNL1 CPEB4 GAPDH PTEN VMP1 BICRAL ARGLU1 FNDC3A LRCH1 UBAC2 TNS4 MEIS2 EGLN3 NKD1
LRBA TOP2A TUFT1 DDX60L OARD1 MECOM DDX17 RRBP1 SPG11 AHI1 GFPT1 SCD FOXP1 NPSR1 SH3PXD2A PATJ CANX RSAD2 NRIP1 ZBTB20 RBM39 PRELID2 SSH2 RAD51B POLR2A
MPHOSPH8 DSCAM NF1 PDIA4 ZDHHC20 DDX60 IGF1R PARP14 BCLAF1 RBM26 RIGI CTNND1 DGKH HBS1L ZKSCAN1 PTBP3 ZNF207 CDC42BPA PARP4 SREBF2 AP3B1 TRIO DIAPH3 GNAS SPPL3
